# nafcillin

Organism: Homo sapiens
Source: DSigDB
Evidence: expression signature from Connectivity Map microarrays

Down in HL60 cells (11):
ABO, FRMD4B, LOC57399, NCKAP1L, PRB1, PTGER3, PTN, TFAP2A, UTP14A, XAGE1B, ZNF440

Down in PC3 cells (1):
- LINC00273 (long independently transcribed non-coding RNA 273)
